# BRD-K82594686_-666_A375_6.0_h_10.0_um

Organism: Homo sapiens
Source: Harmonizome dataset LINCS L1000 CMAP Signatures of Differentially Expressed Genes for Small Molecules
Set type: small molecule perturbation
Association: gene-small molecule associations by differential expression of gene following small molecule perturbation
Measurement: gene expression by L1000 assay

Increased expression (37):
- 1060P11.3
- ALOX5 (arachidonate 5-lipoxygenase)
- AZGP1 (alpha-2-glycoprotein 1, zinc-binding)
- CA2 (carbonic anhydrase 2)
- CD200 (CD200 molecule)
- CD40 (CD40 molecule)
- DPP4 (dipeptidyl peptidase 4)
- ELANE (elastase, neutrophil expressed)
- GNLY (granulysin)
- GUCY1A1 (guanylate cyclase 1 soluble subunit alpha 1)
- HBB (hemoglobin subunit beta)
- HHEX (hematopoietically expressed homeobox)
- KLRB1 (killer cell lectin like receptor B1)
- KRT18 (keratin 18)
- LITAF (lipopolysaccharide induced TNF factor)
- LOC100505650
- MNDA (myeloid cell nuclear differentiation antigen)
- MYRF (myelin regulatory factor)
- NNMT (nicotinamide N-methyltransferase)
- PMM2 (phosphomannomutase 2)
- PRKACB (protein kinase cAMP-activated catalytic subunit beta)
- PTGER4 (prostaglandin E receptor 4)
- QPCT (glutaminyl-peptide cyclotransferase)
- RAPGEF5 (Rap guanine nucleotide exchange factor 5)
- RTN1 (reticulon 1)
- SCGB1D2 (secretoglobin family 1D member 2)
- SCGB2A1 (secretoglobin family 2A member 1)
- SERPINB9 (serpin family B member 9)
- SHTN1 (shootin 1)
- SPOCK1 (SPARC (osteonectin), cwcv and kazal like domains proteoglycan 1)
- SRGN (serglycin)
- TARP (TCR gamma alternate reading frame protein)
- TFPI (tissue factor pathway inhibitor)
- TGFA (transforming growth factor alpha)
- TGM2 (transglutaminase 2)
- TMSB15A (thymosin beta 15A)
- VAMP8 (vesicle associated membrane protein 8)

Decreased expression (24):
ADD3, FABP7, THBS1, TWIST1, CD59, BST2, TUBB2B, UTP14A, GGH, MARCKS, SCML1, FOLR1, RPL27A, BEX3, LYPLA1, SERPINE1, TSPAN8, PTN, SELENOP, PFN2, EFNB2, GPM6B, HMGCS1, RPS11
